Gene list: carbachol bos taurus gpl3473 gse4287 chdir
Species: Homo sapiens
Database: Enrichr library Drug Perturbations from GEO 2014
Study: GSE4287
Set type: genes differentially expressed after treatment with a drug or compound
Resource: http://www.ncbi.nlm.nih.gov/geo/

Down-regulated or lower (24):
4930524J08RIK, ADAMTSL2, ATP1B4, BNA4, CAST, CEACAM5, CELF1, ERBB3, FUCA2, GAS2L3, GPX3, HNRNPA3P1, LOC730004, LRIG1, MAML1, MYH2, OS06G0493600, PABPC1, PCGF1, SEC24C, SLR2019, ULK2, YEHZ, ZNF137P
